Organism: Mus musculus
Source: Enrichr library RNAseq Automatic GEO Signatures Mouse
Set type: genes differentially expressed between conditions of a GEO RNA-seq study

Up-regulated or higher (250):
Ndrg4, Cracdl, Scn8a, 4933402J07Rik, Gm43540, Reln, Pou4f1, Cdh18, Gal3st2b, Gm6480, Ebf2, Ssbp2, Lonrf3, Lbhd2, Map3k9, Bcas1, Gm42718, Pxt1, Mn1, Ccdc121, Gnb4, Sik2, Arhgef15, Zfp264, Anks1b,
Tle1, Nr2e1, Adgrv1, Gm42785, Satb1, Erich3, Six4, Nfasc, Magea9, Scn5a, Nopchap1, Xlr3a, Krt12, Gm5796, F8, Gm7353, Cd274, Obscn, Shcbp1l, Traf5, AI661453, Unc5d, Gm37102, Dcaf6, Usp11,
Dync1h1, Pfkfb2, Tlcd4, Onecut2, Diras1, Gm17132, Syt11, Camk2b, Ankrd34b, Prtg, Kif5c, Grik3, Plekha6, GM17615, Fbxw24, Cpeb1, Ttc34, Gm5313, Cacna1e, Pgm2l1, Prkab2, 1700013H16Rik, Rabgap1l, Klc2, Ncbp1,
Gm15586, Zfp229, GM21750, Pdzrn3, Lrrc36, Zfp541, Amotl1, Hmgn5, Pou3f2, Vmn1r45, Gm7452, RP24-364D22.5, Gm44715, Hydin, Togaram2, Ankrd12, Mobp, Gucy2e, Grm8, Bnc2, Lemd1, Gvin-ps3, Zfy1, Igf1r, CAAA01093181.2,
Pkhd1, Tdrd5, Sox3, Fbxw15, Klf7, Xkrx, Slc4a4, Epb41l4a, Epyc, Cntn1, Lrrc28, Klhl29, Zbtb16, Plekha1, Dnah14, Lingo2, F2, Ankrd31, Gm14405, Rb1, Radx, Jph3, RP24-229E19.1, Gm44578, Stxbp5l,
Enc1, Zfp521, Ncam2, Podxl, Fbxo41, Col20a1, Akt3, Fam90a1b, Polq, AC182748.3, Barhl2, Piwil4, Cacna1c, Cacna1h, Ct45a, Ksr2, Clip3, Eml5, Tmem130, Rfx4, Nbea, Cnot12, Ttn, Slc2a2, Arid4b,
A930011G23Rik, Aspg, Ces5a, 4930447C04Rik, Gm11960, Cblb, Elapor1, Vwa2, Igf2bp2, AU018091, Saxo4, Kcng3, Fbxw13, GM21897, Fras1, Pde4c, Gm38393, Cthrc1, Pkd1l1, Scn7a, Plg, Nos1ap, Gm42669, Fgd4, Pnpo,
Ankrd23, Rfx3, Chil5, Scn10a, Acer2, Rgs16, Plxna3, Trpv3, Gm7694, Pou3f3, Cpxm2, B020017C02Rik, Slit1, Tg, Vat1l, Pdha2, Dpp10, Fbxw25, Ubxn2a, Col28a1, Spint1, Tmprss5, Asxl3, Ell3, Ank3,
Ccdc141, Syce1l, Csmd1, Spocd1, Adcy10, Thsd4, Osbpl6, Pasd1, Setd7, Neb, Neurog3, Tex26, Tmem63c, Arrdc3, Chit1, Sall3, Sp9, Golgb1, Cnih3, Adgrl3, Dgki, Plekha5, Creb3l4, Chd7, Fsip2,
Gm9785, Rpl7a-ps9, Jph1, Grk4, Gm6088, Apba2, Fbxo32, Uggt2, Nucb2, Caps2, Dcaf8l, Tox3, Glp2r, Txndc16, Nptx1, Pde1c, Fbxw18, Ndrg1, Fgd5, Chd3, Gm17131, GM21962, Albfm1, Il20ra, Sh3yl1

Down-regulated or lower (250):
Cisd3, Vim, Fbxo2, Tcf19, Slc25a39, Ndufs6, Clcnka, Timp3, Prkn, Trappc1, Pdgfra, Kit, Tnfsfm13, Stra8, Anp32a, H2-T7, Zfp618, Gm20422, Lmo4, Sall4, Grpel1, Cd81, Sparc, Eln, Slc25a34,
Ankrd13a, Pdlim4, Eif2ak4, Hmgcs2, Tle5, Plxnc1, Zan, Tmem9, Tk1, Siva1, Gfra1, Alkbh7, Rex1bd, Plcd1, Cerk, Gdf10, Cyp17a1, Fdxr, Pola1, Trpm2, Smim1, Ptgr1, Syne3, Lima1, Arhgef5,
Atp5f1e, Ccsap, Kank2, Hbb-bs, Igsf21, Dbi, Rap1gap2, Chpf, Slc11a2, Sez6, Idh1, Dnajb14, Rbp1, Hes1, Aplp2, Kdelr2, Itga6, Impa1, Arln, Ctsl, Larp1b, Hsd3b1, Sptssa, Prss35, Cyp21a1,
Ppdpf, Prlr, Efcc1, Tcaf1, Akr1cl, Mmd2, Trak1, Fdps, Acads, Hmgcs1, Cdkn2d, Pacc1, Tekt1, Gpx8, Aqp1, Fabp3, Acat2, Ms4a2, Smoc2, Tlr3, Rgl3, Plvap, Lasp1, Acsbg1, Spred2,
Osbpl5, Fads1, Arhgap18, Ranbp1, Nelfcd, Heg1, Gpx4, Aldh6a1, C1ra, Cd99l2, Prmt2ip, Tcerg1l, Hbb-bt, Cyp26b1, Mrps28, Scd1, Cpt1a, Vamp3, Gas7, Zfp106, Stox1, Mthfd1, Tmem254, Gsc, Tuba1a,
Slc6a8, Nid2, Cyb5b, Tgm2, Klhl26, Serpina5, Acvrl1, Gm5421, Gmnn, Mmp9, Eps8, Ren1, Gm15097, Sfxn3, Tmem35a, Tpd52, Rab31, Aldh1a3, Etv5, Creb3, Epop, Gm27029, Icos, Cps1, Rrm1,
Msmo1, Zyx, Tdg-ps, Pcna-ps2, Prdx6, Fads2, Gpd2, Trim47, Prdx2, Ldlr, Aldh3a2, Dlx3, Wnt7b, Raet1d, Ascl2, Hba-a2, Serpinb1a, Ndufa11, Or51e1, Cd24a, Tmem59l, Tceal9, Vrtn, Chga, Paics,
Elof1, Pcolce, Itpkb, Aldh1l1, Star, Col1a2, Srpx2, Mpc1-ps, Ipo5, Gm14644, Pank1, Foxo6, Fam236f, Aif1l, Mamld1, Higd1a, Axl, Dlx4, Morf4l2, Pou5f1, Mrgprb2, Bcat2, Cox6a1, Plxdc2, Tmprss13,
B4gat1, Aldh1b1, Cyp11a1, Sorbs3, Nme2, Capns1, Dcn, Il1rl1, Hdc, Scd2, Etv4, Naa50, Acp5, Klhl42, Grb14, Dhrs7, Mgst1, Nr5a1, Iqgap3, Ctdspl, Slc25a17, Lhcgr, Gm5815, Rnf213, Hadh,
Pald1, Vstm4, Acly, Vcam1, Ldhb, Ndufs8, Dact2, Man2a2, Ncoa4-ps, Pbx2, Mgst3, mt-Co2, Hba-a1, Efnb1, Ccne1, Sh3d19, App, Cpa3, Mif, Cyp26a1, Grb7, Phactr2, Dpysl2, Cd59a, Clic6

Gene set: Germ Ra Thy1 Spermatogonia GSE79863 1
Study: GSE79863
